Silenced gene: EMC9
Species: Homo sapiens
Database: CM4AI KOLF21J CRISPRi Gene Perturbation Atlas, Harmonizome

Up-regulated genes (275):
ABCA8, ACIN1, ACKR3, ACOT12, ADAMDEC1, ADAT2, ADGRG1, ADH1C, ADRB1, AKAIN1, AMER3, AMHR2, ANKRD30B, ANXA8, APELA, APOL4, ARMS2, ASB9, ATG9A, ATOH8, ATP7B, AVPR1A, BCL2A1, BEND2, BNIP2,
C16orf96, C18orf63, C5AR2, C9orf57, CALHM1, CBY2, CC2D1A, CCDC177, CCL25, CCN6, CCS, CD27, CDHR5, CFDP1, CHI3L1, CHKB, CHLSN, CIBAR2, CIDEC, CLEC7A, CNTN6, CRADD, CSTA, CTTN, DAPP1,
DCSTAMP, DGKE, DHX35, DLL4, DMTN, DNAI7, DNASE1L2, DSG1, EDN3, EIF4G1, ELANE, ELOA2, EOMES, EXOC3L1, FAM228A, FAM90A12, FBXO47, FGD2, FGF3, FKBP1C, FKBP6, FOLR1, FOXK1, FSAF1, FSIP1,
FUT5, GCNT4, GHSR, GLYAT, GMCL2, GMDS, GOLGA6B, GPR15LG, GPR33, GRAPL, GUCA1C, H1-1, H1-6, HBM, HBZ, HDC, HERC2, HGFAC, HORMAD1, HOXC13, HPGDS, IFNE, INHBB, INTS7, ITGAL,
ITGB2, JAML, KCNA1, KCNC1, KCNE1, KCNE4, KCNS2, KIF3B, KMT5A, LAMP3, LAPTM5, LCN12, LOXL3, LRBA, LRPPRC, LRRC46, LRRN4CL, LRTM2, LRTM3, LY6L, LZIC, MAG, MAGEA2B, MAP2K7, MAPKAP1,
MBLAC2, ME3, MED27, MEIOSIN, METTL22, MMP20, MORC1, MROH2A, MSGN1, MTARC2, MTERF1, MUC22, MYADML2, MYOM2, NAA11, NALCN, NAXD, NEUROD4, NHEJ1, NKX6-2, NLGN2, NLRP4, NMI, NPBWR1, NSUN2,
NT5C1A, NUTM2D, NXNL1, NXPE2, OLAH, OR2AJ1, OR2L2, OR52N1, OR56B2, OR5A2, PACS2, PCDHA7, PCDHGB4, PCSK4, PDCD1LG2, PDZD11, PGAM4, PI4KA, PIP, PKP2, PLEK2, PLEKHD1, PLSCR5, POC1A, PPP2R1B,
PPP2R5B, PRDM7, PROM1, PROP1, PTCD2, PTCRA, PTPRH, RAB27A, RAB39B, RAB3B, RAX2, RBM23, RDH8, RGMB, RGPD3, RGR, RGS21, RHCG, RLBP1, RPS21, S100A9, S100B, SCN10A, SELENOS, SERPINA12,
SGCA, SHCBP1L, SIRT7, SLC30A4, SLC39A11, SLC6A4, SLIT1, SMG6, SMPD4, SMYD1, SNX32, SOST, SP9, SPAG1, SPATA22, SPATA31A6, SPATA31G1, SPIDR, SPMIP1, SPP2, SPRR2F, SSTR2, SSX3, ST8SIA1, STAP1,
STK3, STRIT1, SUPT7L, SYSRN, SYTL4, TADA1, TBX20, TCERG1L, TENM2, TEX13B, TEX53, TG, THEMIS, TKTL1, TMEM176A, TMEM276-ZFTRAF1, TMEM81, TMPRSS13, TMPRSS7, TNFRSF14, TNNI2, TOPAZ1, TOPBP1, TRPM5, TRPV5,
TSGA13, TYROBP, UBE2G2, UBR4, UCP1, UGT2B4, VIT, VKORC1L1, VSIR, VSX1, WDHD1, WDR70, WNT1, WNT9A, ZC3H12D, ZER1, ZMAT2, ZNF134, ZNF141, ZNF326, ZNF492, ZNF507, ZNF556, ZNF560, ZPLD1
